Temsirolimus_SW 1271
Homo sapiens, Harmonizome dataset Tahoe Therapeutics Tahoe 100M Perturbation Atlas

Temsirolimus perturbation in SW 1271 cell line (Tahoe Therapeutics)

Set type: drug perturbation
Association: gene-drug perturbation associations by differential expression of gene following drug perturbation
Measurement: gene expression by RNA-seq

Increased expression (100):
- PLOD2 (procollagen-lysine,2-oxoglutarate 5-dioxygenase 2)
- AKAP12 (A-kinase anchoring protein 12)
- IGFBP3 (insulin like growth factor binding protein 3)
- ERO1A (endoplasmic reticulum oxidoreductase 1 alpha)
- MYO9B (myosin IXB)
- FTH1 (ferritin heavy chain 1)
- FNDC3B (fibronectin type III domain containing 3B)
- COL5A1 (collagen type V alpha 1 chain)
- SLC2A3 (solute carrier family 2 member 3)
- MICAL2 (microtubule associated monooxygenase, calponin and LIM domain containing 2)
- RBM6 (RNA binding motif protein 6)
- DNER (delta/notch like EGF repeat containing)
- LOC112694756 (uncharaterized LOC112694756)
- UGCG (UDP-glucose ceramide glucosyltransferase)
- HERC4 (HECT and RLD domain containing E3 ubiquitin protein ligase 4)
- PDGFA (platelet derived growth factor subunit A)
- FMNL2 (formin like 2)
- CAPRIN2 (caprin family member 2)
- POTEF (POTE ankyrin domain family member F)
- NDRG1 (N-myc downstream regulated 1)
- SH3KBP1 (SH3 domain containing kinase binding protein 1)
- ESYT2 (extended synaptotagmin 2)
- FN1 (fibronectin 1)
- HILPDA (hypoxia inducible lipid droplet associated)
- UBE2E1 (ubiquitin conjugating enzyme E2 E1)
- AGO2 (argonaute RISC catalytic component 2)
- ANKRD11 (ankyrin repeat domain 11)
- TGM2 (transglutaminase 2)
- GPC5 (glypican 5)
- IGF2 (insulin like growth factor 2)
- ADAM19 (ADAM metallopeptidase domain 19)
- KLF4 (KLF transcription factor 4)
- VEGFA (vascular endothelial growth factor A)
- SASH1 (SAM and SH3 domain containing 1)
- RIN2 (Ras and Rab interactor 2)
- MYH9 (myosin heavy chain 9)
- HIVEP2 (HIVEP zinc finger 2)
- CD55 (CD55 molecule (Cromer blood group))
- FOSL1 (FOS like 1, AP-1 transcription factor subunit)
- PODXL (podocalyxin like)
- AREG (amphiregulin)
- CEMIP2 (cell migration inducing hyaluronidase 2)
- NR4A2 (nuclear receptor subfamily 4 group A member 2)
- PALM2AKAP2 (PALM2 and AKAP2 fusion)
- ANKRD37 (ankyrin repeat domain 37)
- SLC35D2 (solute carrier family 35 member D2)
- RALY (RALY heterogeneous nuclear ribonucleoprotein)
- PCM1 (pericentriolar material 1)
- ERRFI1 (ERBB receptor feedback inhibitor 1)
- PTPRG (protein tyrosine phosphatase receptor type G)
- PDIA3 (protein disulfide isomerase family A member 3)
- BMPR2 (bone morphogenetic protein receptor type 2)
- RAPH1 (Ras association (RalGDS/AF-6) and pleckstrin homology domains 1)
- SLC35F2 (solute carrier family 35 member F2)
- PACS1 (phosphofurin acidic cluster sorting protein 1)
- TOGARAM1 (TOG array regulator of axonemal microtubules 1)
- MT2A (metallothionein 2A)
- JAZF1 (JAZF zinc finger 1)
- STK39 (serine/threonine kinase 39)
- ATG5 (autophagy related 5)
- UAP1 (UDP-N-acetylglucosamine pyrophosphorylase 1)
- LAMB1 (laminin subunit beta 1)
- DYRK1A (dual specificity tyrosine phosphorylation regulated kinase 1A)
- PHLDA1 (pleckstrin homology like domain family A member 1)
- SNX25 (sorting nexin 25)
- ABTB2 (ankyrin repeat and BTB domain containing 2)
- UBA6 (ubiquitin like modifier activating enzyme 6)
- RAB31 (RAB31, member RAS oncogene family)
- TTC1 (tetratricopeptide repeat domain 1)
- HSDL2 (hydroxysteroid dehydrogenase like 2)
- MAML3 (mastermind like transcriptional coactivator 3)
- GSE1 (Gse1 coiled-coil protein)
- SATB2 (SATB homeobox 2)
- DSE (dermatan sulfate epimerase)
- BNIP3L (BCL2 interacting protein 3 like)
- SPRED1 (sprouty related EVH1 domain containing 1)
- SYNRG (synergin gamma)
- LOC102724023 (glutamine amidotransferase class 1 domain containing 3B)
- CASP4 (caspase 4)
- EHD4 (EH domain containing 4)
- TANC1 (tetratricopeptide repeat, ankyrin repeat and coiled-coil containing 1)
- SMIM44 (small integral membrane protein 44)
- PFKFB3 (6-phosphofructo-2-kinase/fructose-2,6-biphosphatase 3)
- PPP2R3A (protein phosphatase 2 regulatory subunit B''alpha)
- MPRIP (myosin phosphatase Rho interacting protein)
- ISCA1 (iron-sulfur cluster assembly 1)
- NR3C1 (nuclear receptor subfamily 3 group C member 1)
- PLEC (plectin)
- KIF1B (kinesin family member 1B)
- DDIT3 (DNA damage inducible transcript 3)
- TRANK1 (tetratricopeptide repeat and ankyrin repeat containing 1)
- TBC1D22A (TBC1 domain family member 22A)
- FYN (FYN proto-oncogene, Src family tyrosine kinase)
- NUAK1 (NUAK family kinase 1)
- RNF217 (ring finger protein 217)
- SKIL (SKI like proto-oncogene)
- VDR (vitamin D receptor)
- C1D (C1D nuclear receptor corepressor)
- DISC1 (DISC1 scaffold protein)
- BCAR3 (BCAR3 adaptor protein, NSP family member)

Decreased expression (100):
- VIM (vimentin)
- GAPDH (glyceraldehyde-3-phosphate dehydrogenase)
- SMYD3 (SET and MYND domain containing 3)
- HNRNPA2B1 (heterogeneous nuclear ribonucleoprotein A2/B1)
- NAV2 (neuron navigator 2)
- TPT1 (tumor protein, translationally-controlled 1)
- LDHA (lactate dehydrogenase A)
- IMMP2L (inner mitochondrial membrane peptidase subunit 2)
- TAF1D (TATA-box binding protein associated factor, RNA polymerase I subunit D)
- RBM39 (RNA binding motif protein 39)
- DST (dystonin)
- HSP90B1 (heat shock protein 90 beta family member 1)
- ZBTB20 (zinc finger and BTB domain containing 20)
- NAP1L1 (nucleosome assembly protein 1 like 1)
- MBNL1 (muscleblind like splicing regulator 1)
- SMC4 (structural maintenance of chromosomes 4)
- HNRNPU (heterogeneous nuclear ribonucleoprotein U)
- CANX (calnexin)
- TPX2 (TPX2 microtubule nucleation factor)
- ATM (ATM serine/threonine kinase)
- GNAS (GNAS complex locus)
- RAD51B (RAD51 paralog B)
- WAC (WW domain containing adaptor with coiled-coil)
- TRIP12 (thyroid hormone receptor interactor 12)
- THSD4 (thrombospondin type 1 domain containing 4)
- PPP6R3 (protein phosphatase 6 regulatory subunit 3)
- HSPA5 (heat shock protein family A (Hsp70) member 5)
- ACER3 (alkaline ceramidase 3)
- TAS2R14 (taste 2 receptor member 14)
- SOD2 (superoxide dismutase 2)
- PTMA (prothymosin alpha)
- GOLGA4 (golgin A4)
- SEMA3A (semaphorin 3A)
- ANKRD28 (ankyrin repeat domain 28)
- TBC1D5 (TBC1 domain family member 5)
- HSP90AA1 (heat shock protein 90 alpha family class A member 1)
- PITPNC1 (phosphatidylinositol transfer protein cytoplasmic 1)
- EXOC4 (exocyst complex component 4)
- HMGA2 (high mobility group AT-hook 2)
- RPS3 (ribosomal protein S3)
- AP3B1 (adaptor related protein complex 3 subunit beta 1)
- CENPF (centromere protein F)
- ZNF292 (zinc finger protein 292)
- TOP2A (DNA topoisomerase II alpha)
- RSF1 (remodeling and spacing factor 1)
- AFF4 (ALF transcription elongation factor 4)
- ZEB1 (zinc finger E-box binding homeobox 1)
- DPYD (dihydropyrimidine dehydrogenase)
- RPLP1 (ribosomal protein lateral stalk subunit P1)
- NAV3 (neuron navigator 3)
- PRSS23 (serine protease 23)
- PNISR (PNN interacting serine and arginine rich protein)
- MATR3 (matrin 3)
- NUCKS1 (nuclear casein kinase and cyclin dependent kinase substrate 1)
- NIPBL (NIPBL cohesin loading factor)
- DSCAM (DS cell adhesion molecule)
- TM4SF1 (transmembrane 4 L six family member 1)
- ETNK1 (ethanolamine kinase 1)
- DIAPH3 (diaphanous related formin 3)
- APOLD1 (apolipoprotein L domain containing 1)
- NCOR1 (nuclear receptor corepressor 1)
- SCLT1 (sodium channel and clathrin linker 1)
- ASXL1 (ASXL transcriptional regulator 1)
- SPAG9 (sperm associated antigen 9)
- NFAT5 (nuclear factor of activated T cells 5)
- PRH1 (proline rich protein HaeIII subfamily 1)
- NUFIP2 (nuclear FMR1 interacting protein 2)
- OSMR (oncostatin M receptor)
- AK1 (adenylate kinase 1)
- PARP14 (poly(ADP-ribose) polymerase family member 14)
- RPL19 (ribosomal protein L19)
- ZFAND3 (zinc finger AN1-type containing 3)
- DERA (deoxyribose-phosphate aldolase)
- LCORL (ligand dependent nuclear receptor corepressor like)
- MBD5 (methyl-CpG binding domain protein 5)
- GPC6 (glypican 6)
- BCKDHB (branched chain keto acid dehydrogenase E1 subunit beta)
- AGAP1 (ArfGAP with GTPase domain, ankyrin repeat and PH domain 1)
- AHNAK (AHNAK nucleoprotein)
- HNRNPH1 (heterogeneous nuclear ribonucleoprotein H1)
- VCL (vinculin)
- NKTR (natural killer cell triggering receptor)
- MAPKAP1 (MAPK associated protein 1)
- IL6ST (interleukin 6 cytokine family signal transducer)
- DYNC1H1 (dynein cytoplasmic 1 heavy chain 1)
- MIS18BP1 (MIS18 binding protein 1)
- PGK1 (phosphoglycerate kinase 1)
- AKT3 (AKT serine/threonine kinase 3)
- SEMA4B (semaphorin 4B)
- TNPO1 (transportin 1)
- PTK2 (protein tyrosine kinase 2)
- DLG1 (discs large MAGUK scaffold protein 1)
- FUS (FUS DNA/RNA binding protein)
- PHLDB2 (pleckstrin homology like domain family B member 2)
- NT5E (5'-nucleotidase ecto)
- CBL (Cbl proto-oncogene)
- KIF5B (kinesin family member 5B)
- EIF4G2 (eukaryotic translation initiation factor 4 gamma 2)
- NUP153 (nucleoporin 153)
- COPB1 (coat protein complex I subunit beta 1)
